Gene set: BRD-K48922193
Species: Homo sapiens
Database: Harmonizome dataset LINCS L1000 CMAP Chemical Perturbation Consensus Signatures
Set type: small molecule perturbation
Association: gene-small molecule associations by differential expression of gene following small molecule perturbation
Measurement: gene expression by L1000 assay

Increased expression (236):
KRT31, ROCK2, CCDC82, FAM234B, RCL1, ABCC6, DCT, KIF13A, C1orf21, MAGIX, MAPK1, CSF3R, RFNG, STC1, HCN4, HTRA1, KCNE1, PTPRK, MCHR1, DPEP2, JHY, PUM3, SYTL2, PYCARD, GRID2,
CALML5, HOXA2, GUCY2F, CAMK1G, RYR3, GSAP, WWC3, KIAA1549L, CD9, NLRP1, AFAP1, POU2F3, SNRPD3, PHKA1, HS3ST2, AZGP1P1, RAI14, SMR3B, CACNG1, MECP2, RBMS2, LOXL2, KLRG1, TXLNG, KRTAP2-4,
CDCP1, FAM20B, SPTLC3, NEU3, URB1, CLEC5A, DCHS2, MINPP1, H3C1, MC3R, TNFRSF25, FOXC2, LINC00474, CBFB, P2RY4, ADAM8, SCN8A, CHRM2, CYTL1, ZNF471, NUFIP1, TP53AIP1, GALR3, TDRKH, NEK3,
MTREX, ZFP2, CABIN1, MID2, SLC2A10, TWNK, RAB36, AFF3, CDK2, CROT, KCNJ1, WNT1, ADGRG6, LRRC37A4P, GPATCH2L, TRIM14, SLC16A10, CDON, DKC1, OMP, NDUFAF3, TLE2, TAPBP, ARIH2, GABRB2,
DNMBP, PLEKHA2, KIRREL1, KIAA0753, COL9A3, KIR2DL4, HK1, SSX2IP, POLR1E, SLC22A4, H4C7, PI15, SLC22A11, MMP20, ARL4C, ZKSCAN8, DGUOK, APOBR, ANXA1, YWHAH-AS1, KRT35, CAAP1, MST1, EPB41, TFPI2,
EPHB1, NUP155, FGF2, H1-4, PCDH7, RBFOX2, NPRL3, SRRD, CST5, PMFBP1, PLSCR3, CAV1, ZNF562, KIF18B, H1-5, XPO4, TSN, PMM2, BTG4, DGCR8, KL, B3GALT1, GOT2, PCDHB1, TGFB1I1,
LY6G5C, USP10, SNTB2, PPBPP2, RPS6KA6, GSTT2, GLIPR1, SCRN1, MYO3A, GOLGA6A, PIK3R5, FGF14, RUNX2, NIBAN1, CYP27A1, ADAM11, YWHAZ, EPHA2, WNT5B, SNX29, MED14, CST6, PIGL, MCAT, CRHR2,
DPM3, RGS12, MCCC2, SUSD5, GGA1, MTAP, PARP11, AXL, MDM4, FSTL1, MRPS14, ACSS3, MERTK, SEC14L2, PTPN13, PXMP4, DGKG, HYI, LINC00939, CRYBA1, TECTA, NFX1, KCNMA1, ISG20, PRAMEF11,
RAB11A, TRMT2A, POLR3G, B3GALT5, TXNRD3, OSBP2, KCNH1, MOK, HOMER3, CCR3, TAS2R8, KCNAB1, COL8A2, NRAP, TAS2R3, IFNA2, KRT1, TNPO1, OR10J1, IKZF2, KRTAP1-3, UBE2L3, CACNA1E, HTR7P1, FAM114A1,
VEGFC, ACOX3, SLC27A6, GGA2, REV1, UBE2G1, GCNT2, PDGFC, KPNA6, PRR14L, CDH4

Decreased expression (222):
LAT2, BBC3, KCTD7, TRPM4, PNMA1, MEF2D, FAM32A, APOL2, MYL10, IHH, ARL4D, MAP1LC3C, STIP1, IQCC, TP53TG5, CMTM6, NADSYN1, PTPN2, MTMR4, ZNF768, MUC6, PDIA3, ELAVL3, ZDHHC3, CSPG5,
THOC1, DDAH2, B4GAT1, ELK1, NDUFV1, ASRGL1, NFKBIL1, DSC2, KAT6A, ERP29, ENPP2, LILRA3, APLP1, GAB2, CHGA, CNPY4, CARTPT, IRF8, KIF3A, RAD9A, SASH3, NRDC, CFDP1, ZNF646, SIRT2,
RRAGC, PCDH1, NAP1L3, DAG1, KIF5A, PSMD3, THAP3, ACAD10, RND1, KCNK10, MAVS, CDKN2D, VPS8, GCDH, USF2, SYNE2, CELF3, RAB2A, ZNF205, TBX19, DKKL1, ZFP36L2, STUM, FOXO4, MCCC1,
TMED9, MOAP1, CRYGD, CAMLG, VPS33A, EDEM2, GP1BB, HSPB8, STMN2, LMNB1, POLH, BORCS8, RAB3A, PHF7, B9D2, TONSL, OPA3, ZNF16, GABARAPL1, LAMA2, NEU1, SIAH1, ZNF443, TCN1, PSAT1,
EMD, EPN1, E2F8, UFL1, DEFB1, BLTP2, CTR9, VTI1B, ETV7, PLA2G2A, RBM17, HNMT, FBXO46, ZNF14, HOXB3, FZD5, SLAMF7, CLASRP, LMTK1, SEC24C, SASH1, BTK, UBE2S, CARHSP1, RUNDC3A,
NSG2, EXD3, CLPTM1, ECSIT, SOX4, ACP2, ARID3B, BICD1, CRYAB, GOLGA2, MAG, CLSTN3, SYMPK, SDHAP1, BAG3, ARID4A, TYRO3, GH2, SNPH, TINF2, CYP4F12, RPL11, SLC9D1, MYL7, COIL,
MYO15A, CEACAM21, RPLP2, SUMO1, FAM30A, PRSS53, STX11, RNLS, PAPPA, CD200, ARPC3, PRPF38B, PCDHB11, STMN1, MOSPD3, MSL3, PCDHB12, ITIH5, ACVR2A, POFUT1, CLIP2, SHOC2, TOP6BL, SYP, TPPP,
HIVEP2, PTGER4, C7, NPDC1, PCDHB6, BRAF, NOX5, FAAP24, ETFB, CGREF1, RAP2A, IL21R, TOX4, NRXN1, OSBP, CDKN1B, SST, LPCAT3, MEX3C, NCKAP1L, NCAPG2, PSAP, PPA1, NLRP3, CCDC28B,
SPINK1, NXF3, RNF122, NDUFS7, PID1, ERO1A, VPREB1, FLRT2, KLHL27, GMNN, GRB2, ZNF212, TBC1D29P, PAQR6, ZBTB43, SMG5, CYP2C18, DIABLO, MARCHF3, USP33, TMSB4Y, WDR47
